# CLPTM1

Organism: Homo sapiens
Source: CM4AI KOLF21J CRISPRi Gene Perturbation Atlas, Harmonizome

Up-regulated genes (284):
TMEM276-ZFTRAF1, GCM2, WNT3A, C11orf91, SLC11A1, PAX5, NPY2R, WFDC11, TTC39C, DBX2, HIGD2B, CABP7, OR2B8, THTPA, PRRX1, SAMD11, PCDHB12, GATA4, MLLT6, PRPH, FPR2, FOSB, EFCAB3, KLK4, ITIH3,
RSPH10B, NTSR2, LYZL1, TONSL, SNTN, CAMK2N2, COL6A3, CFAP206, ATP6V1G1, NRAP, C17orf107, VSIG2, CLEC4D, UCP1, TBX22, PRG2, ZAP70, EOMES, CTNNA2, CCDC166, STMN4, P2RX6, IZUMO3, SCUBE3, SCIN,
PNISR, KCNC2, C10orf90, EMP1, SPMIP10, HAS1, EIF6, ZNF440, EPB41L3, HSFX4, KCNJ1, SPTBN5, TMEM208, LRRC26, CCDC74B, GPR12, LRRC38, HPDL, C1orf202, BTBD19, PHLPP1, CCR4, DRD4, GC, GJB1,
CXCL16, OR2I1, LCN15, GPX7, VPS26A, TNFRSF6B, ACOT12, MS4A4E, OR8D4, KGD4, LRRC24, ADPRHL1, PTTG2, ALDH5A1, PLA2G4D, TOX2, RSPO3, IGF2, ALX4, ACOT13, WDFY1, HS3ST4, XCL1, NALCN, PCDHGB3,
SOCS1, GPR132, HMMR, EFCC1, SUN1, CCDC62, MUC20, ARB2A, COL2A1, SYT15, CACNA1F, SPTLC1, PAX4, G6PC1, PTPN22, PCDHB10, OR10AD1, KHDC3L, ZNF556, PADI4, VAMP7, ETV1, LRRC23, TIGD3, CCR6,
CXCR4, BTN1A1, TAL2, SELPLG, CD34, SPINK14, NRXN2, FBXO40, TIGIT, CASQ1, H2BC12L, BHLHA9, SPATS1, S100A14, SCNN1G, HAPLN1, INO80C, ATP2B3, FABP9, ACKR2, CHI3L2, PRAG1, SLC6A2, OR10A4, CPA2,
HES3, RIPOR1, KCTD4, GSR, EFCAB9, SCARA5, CD52, GJA3, GRID2, TAS2R5, BSND, CFAP97D1, FBXL22, TPTE, CACNA1G, DYDC1, PODN, NKX6-2, RSPH10B2, PPP1R27, CDK13, PNMA8B, SCNN1D, HID1, ST6GALNAC1,
CLEC5A, FOXD1, NT5E, OR6J1, HHATL, ACVRL1, GDF6, PPP2R5A, OCSTAMP, SLC9C2, CALML5, VTCN1, PNMA8C, NF1, PLAAT4, PDZD2, ZFP42, MLEC, TGM7, TEX13C, PTPN9, DLK1, DRAXIN, NLRP2, SPINK4,
ERICH4, MCHR2, PCDHB14, GLOD5, NPIPA8, SORCS2, ALPK1, OAS3, CST1, FIGLA, UTS2, RER1, APOL1, REEP1, ADRB3, C9orf152, OR56B1, LILRA6, RIPK4, TSKS, CYP3A4, PAG1, TCTN1, WFDC10A, ISLR2,
IRF5, FAM131C, KCNK9, TNFRSF9, ADAMTS3, COL5A1, APBB3, SLC23A1, ST6GALNAC2, STAT2, RIMBP2, HLA-E, PLCH2, ADAM29, RPS26, CIMIP2B, NAT16, ALK, LCN8, SPEM1, PIGZ, SGCA, IGSF22, GNLY, ISM2,
GPRC5D, LPO, GARIN6, MELTF, ABCA4, PLCXD3, ZEB2, GPR149, GABRQ, VN1R2, PCDHA13, PEAR1, FOXJ1, KIF3A, CYP4B1, CHRNG, DDX3X, CLEC19A, SPDYE17, F2, ATG101, CMKLR1, POU2AF1, SYTL4, SSTR5,
NUDCD1, SLC25A25, AMER2, DYM, MAP3K19, MTOR, RGS11, P2RY11, HMGCLL1
